Organism: Homo sapiens
Source: Harmonizome dataset LINCS L1000 CMAP CRISPR Knockout Consensus Signatures
Set type: gene perturbation
Association: gene-gene associations by differential expression of gene A following perturbation of gene B
Measurement: gene expression by L1000 assay

Increased expression (250):
HOPX, HPGD, PSMD10, HERPUD1, SMC1A, AKR1B10, CD59, RGS1, XIC, FABP5, CLEC2B, S100P, DSP, PPARG, PCK1, CALML5, GSTA4, SAR1B, CD48, TGFBR3, SRC, ABCG2, IFI44L, TMEM14B, SST,
PRDX4, RPS5, DKK1, GZMA, GSTO1, CEACAM1, FAM162A, AMDHD2, SPINK5, KRT20, STAT3, POLE2, OASL, LGALS13, ECI2, TUBB2A, GPR88, NKG7, IFI27, MAGT1, CRYL1, PIP4K2A, ARPP19, AK4, GCNT3,
FCGBP, KRT1, SPINK2, KLRK1, F2RL1, CLCA1, DNAJB9, COG7, S100A10, TOX3, CAMK2N1, UBB, AOC1, KRT10, RRAGA, LAPTM4B, ATP5F1C, PGAM1, RHOA, RBM3, TNFSF10, PERP, THBS1, CCL5, HIGD1A,
PLP1, GPR65, ADH1B, FRZB, EIF1AX, CSTB, F2R, LITAF, SKP1, LAIR2, SMPDL3A, TSPAN8, NDN, CXCL14, SELENOF, CHMP5, SLC26A3, MAD2L1, KLRB1, AP1S2, GPR171, IFNG, CNIH1, PCNA, ITM2A,
HPGDS, PLS1, CCNG1, STK17A, ITK, NDUFAB1, MPC2, PTGER3, RGS10, HSD17B2, TRMT2B, VCAM1, ATP6V1D, GYPC, SPP1, MALL, PHLDA1, FABP1, PGK1, FAM30A, SDHAF3, GLO1, PDCD10, PLAT, NHS,
EMID1, IL2RB, CCNB1IP1, CD69, IFT25, S100A7, CA2, METTL9, ADAMDEC1, ADH5, LAMP5, CKS2, SKAP2, UQCRC2, CDKN3, GPR137B, HSD11B2, CST7, TYRP1, ARPC5, XCL1, NEK7, IQGAP2, OAS1, TSPAN6,
SEC23A, SLAMF7, PPIC, SLC27A2, COX7A2, ZG16, P2RY14, NPR3, IGFBP1, PSAT1, IFIT3, CALHM2, LCP2, CHAC1, CD164, DARS1, KDM6A, ARL5A, SCRG1, RAB9A, PSMD8, LORICRIN, PEX2, USP7, KRT2,
YIPF5, GJA1, IMPA1, RSAD2, USP18, LGALS4, NDUFB6, NXT2, LCE2B, ABCA8, TMEM14A, CGRRF1, MEN1, MTERF3, DYNLL1, SLC35A3, BTG3, MIA, CITED2, ACSL4, LGALS2, UBE2E3, MARCKS, BATF3, APOBEC3G,
CAPZA2, TMEM126B, HPRT1, RHOH, SF3B5, TIMM8B, MYL12A, RNF167, COX7B, AGA, CLTB, BMI1, GMDS, IFI6, CD34, SEC24A, NEDD9, RPP40, EMX2, CD8A, ASF1A, RPL36, EVI2A, TBCC, SULT1C2,
ARG1, MPHOSPH8, GNLY, TXNDC9, BET1, COMMD8, CTSK, PLIN2, GUCA2B, GLS, FABP4, SGPP1, FGFR1, RANBP9, SSR4, GZMH, LSM2, PLK1, P4HA1, MINDY3, CHI3L2, RIOK3, CTSW, TCEAL9, CA12

Decreased expression (250):
SSBP2, RPS4Y1, KDM5D, PAN2, EIF1AY, WDR7, S100A8, G0S2, INSR, CYP4B1, BLNK, SIK1, TPM2, ZBTB18, KRT18, UCP2, AUTS2, PBX3, PCDH9, RAP1GAP2, PLXNB2, HNRNPA1, CTSZ, MAP7, ZNF423,
HSPA1A, CACNA2D2, BTG2, NBPF10, KIAA0930, YBX3, ATP2A2, MMP3, CCN2, IRS2, TAGLN, AEBP1, RPS6KA2, CLU, CFB, SORL1, TMEM131L, PABPC4, MSLN, ALOX5, GALNT7, RGCC, NAV2, CBX5, EIF6,
EHD3, SLC7A8, DDX3Y, DGKD, MGP, SEMA3C, RAG1, GLUL, BHLHE41, AZU1, CHD4, SCGB2A1, PCOLCE, TNNC1, SIRT3, TNNT1, CUX1, ZNF331, SCGB1D2, KRT19, EEF1A2, TFPI2, OS9, COPS7A, TACSTD2,
LIMCH1, ARID1A, STC1, NLGN4X, TBC1D9, ENTPD4, PAK1, EFNA1, CD93, VWF, SLCO3A1, PFKM, WDR19, ERG, CEBPA, RABEP2, CRISP3, CDK5RAP3, CYP2B6, TIMP1, NBEA, VAMP1, TADA2A, FLRT3, SLC5A6,
FOXN3, ELAC2, MB, CD40, PLCB4, COQ8A, MTUS1, THEMIS2, GUSB, TMPRSS4, IL1R1, CFD, MYL6B, ALB, VTCN1, AZGP1, SYBU, PAX5, CACNA1D, ALCAM, FAIM, CKM, MOK, GAS1, SPRR3,
FLII, RAPGEF5, MAP3K5, COL6A1, SRSF4, CX3CL1, ZYX, GREM1, CPE, PATZ1, AP2A2, KLHL41, SYNE3, TTN, NEFH, DHCR24, NASP, FZD10, VTN, ESYT1, RERE, ZC3H13, ZNF532, SORBS2, ZFPM2,
IRAK3, METRN, C4BPA, CHST15, PTPRE, CBS, PRPF4, STEAP3, C5AR1, TGFBI, SERPINA3, ARHGAP29, EIF4G3, SUOX, CNOT4, SLC7A7, ENO3, BAZ2B, OBSL1, DACH1, BCL6, PXDN, SNX1, REPIN1, TACC2,
NUDC, PNN, BAZ2A, BGN, HSD11B1, CTPS1, SERPINA1, NR4A2, LRRC41, CDKN1A, NOP2, ITGA5, FKBP5, SYNE2, DOCK9, DGCR8, SCNN1A, WDR13, IRAK1, VPS51, NOLC1, CARD10, SIK3, PGD, ABLIM3,
HMGN3, HGF, PTGS2, ACSL1, BRD2, LDB3, HMGB1, OSBPL10, CXCL6, OLFM1, SMARCC2, DDAH1, PNMA8A, NRXN3, RAB13, EIF5B, C1orf56, CD1E, CES1, MID1IP1, FADS3, CSRP2, MYH11, TERF2, PAFAH1B1,
TMCC1, NOTCH2, ACADVL, C3orf52, ADCY9, FMO3, FXR1, MYL2, TCF4, PFKFB3, RGS5, HDAC4, LPAR2, LAMP3, UPF3A, AMOTL2, KCNJ16, PSMD2, ELN, SDHA, SH3TC1, ZHX2, WDTC1, VPREB3, FOLR1

Gene set: PRTN3
proteinase 3.  (NCBI Entrez Gene Database, 5657)
Link: https://ncbi.nlm.nih.gov/gene/5657
